Organism: Mus musculus
Source: Enrichr library RummaGEO DrugPerturbations 2025
Set type: genes differentially expressed after treatment with a drug or compound
Resource: https://rummageo.com/

Up-regulated or higher (1051):
L2hgdh, Prkd3, Tle5, Fggy, Adra2c, Cnot8, Abcb11, Evc, Slc17a5, Rad23a, Hibch, Btbd2, Ndrg2, Gcdh, Rbpms2, Ptpn14, Hsd17b6, Pgm5, Cdadc1, Pecr, Postn, Cd72, Lzts3, Ahsg, Mcc,
Zfp28, Apoh, Etnppl, Plekha6, Rdh16, Tom1l2, Vkorc1, Kif1b, Wfdc1, Lrit1, Tmbim6, Btnl9, Lbh, Ndufb2, Atp5pf, Afm, Noa1, Tfap4, Epn1, Ccs, Fbxo3, Sptlc1, Homer2, Aplp2, Pcyox1,
Zbtb48, Alb, Ccl27a, Tprkb, Slc12a7, Plekhj1, Cfap20, Pxylp1, Pigr, Lactb2, Mmp19, Tmem26, Gga1, Angptl2, Bahcc1, Mrpl50, Snrnp35, Hgfac, Selenov, Pamr1, Erbb4, Echdc3, Ndufa6, Fads2, Sptb,
Mras, Sar1b, Tnfaip8l3, Gckr, Lrp4, Cebpa, Mmp2, Pah, Kcnj16, Gls2, Hdhd2, Dnaja1, Zfta, Pitpnm2, Kansl1l, Jup, Cyp7b1, Sephs2, Sspn, Capn3, Exph5, Pank1, Gcat, Gstt1, Ntn3,
Evi5, Isoc1, Aars2, Srpx2, Trhde, Gas1, Pccb, Ak2, Angpt1, Slc5a3, Chordc1, Bphl, Nme3, Psma4, Rmdn1, Gpm6a, Idh2, Rabep1, Ttl, Sh3d19, Ssu2, Gnpda1, Dennd11, Uqcrb, Fbln7,
Abcb6, Zap70, Sft2d2, Dhrs7, Tesk2, Vwf, Lrrc61, Telo2, Mtx3, Sepsecs, Epm2a, Tango6, Tle2, Fcer2a, Grb7, Hcar1, Colec12, Sugct, Pgrmc1, Dmac2, Snta1, Mycl, Agl, Clec4f, Rnf13,
Fam149b, Dctpp1, Fam8a1, Prlr, Axin2, Fmc1, Angptl3, Sod1, Mtss2, Ttc36, Spata2l, Naaladl2, Lrpap1, Nadk2, Tmem205, Rbp1, Fgfr3, Nfix, Slc66a2, Irf3, Hao2, Coq9, Slc46a1, Cyb5d2, Smarca2,
Ogn, Aldh2, Epor, Heph, Bend4, Ece1, Pcp4l1, Macrod2, Gpd1l, Dbp, Iyd, Rph3al, Aldh7a1, Lmnb1, Plcg1, Vdac1, Smpd2, Spop, Foxo4, Slc31a1, Tcn2, Aldh6a1, Arrdc3, Sox5, Atg101,
Ppp3cb, Hars2, Bmp2, Lhfpl2, Ogfod2, Hsd17b8, Sfxn2, C1qtnf2, Tmem25, Uqcr11, Hes6, Ttc38, B4gat1, Shmt1, Efnb2, Pigb, Timp2, Mdh1, Agmat, Gins4, Mthfd1, Lman2l, Smarcd2, Islr, Rassf6,
Mpc1, Dpyd, Ndufa1, Cbx8, Aldh16a1, Klhdc7a, Eef2k, Prnp, Zranb3, Serpinf1, C8g, Mapda, Abcg5, Gss, Dusp9, Rnf43, Prkra, Paox, Cert1, Scrn3, Tmem35b, Atg3, Adgrv1, Coasy, Tpcn1,
Magix, Aadac, Abhd3, Tk1, Bckdha, Npr2, Bri3bp, Igfbp2, Rab3d, Nhsl3, Mfhas1, Gas2, Pip5k1c, Dclk3, Aldh4a1, Klhl13, Nes, Dennd2a, Bdh1, Ccdc106, Klc4, Tmem14a, Spata6l, Ccdc107, Shf,
Sptbn2, Cd79a, Nucb1, Haao, Rnf152, Tnfsf8, Smpdl3a, Rnf5, Coq8a, Ctsf, Hagh, Col18a1, Nit2, Mims1, Spast, F10, Kdm1b, Abi3bp, Rufy1, Amotl2, Hs6st1, Rnf141, Hsp90ab1, Cadm3, Npr3,
F13b, Cfi, Lrit2, Atp6v0d2, Dynll2, Cachd1, Ift172, Scml4, Ctdsp1, Senp8, Pxmp2, Tmtc4, Dcx, Cpq, Ptp4a2, Klhl23, ADH1C, Rnf150, Cop1, Lmod3, Gid4, Lifr, Hectd4, Glul, Rida,
Ncald, Serpind1, Ivd, Csrp2, Tmem50a, Slc10a5, Abcc3, Bco2, Rap1gap, Gatb, Farp2, Dcaf11, Suds3, Grin3b, Hikeshi, Stard4, Mettl25, Nrxn2, Cbx2, Acsf2, Rab43, Mip, Ndufb5, Opa3, Slc25a13,
Rragd, Pipox, SERF1B, Msrb2, Tc2n, Mpc2, Yif1b, Aqp11, Taok3, Dhdh, Dhrs9, Rasgrf2, Hibadh, Nrn1, Ovol3, Mest, Rab1b, Anapc13, Ntn4, Cln3, Zfp532, Ccdc148, Dhfr, Aldh5a1, Anxa6,
Prodh2, Hc, Azin1, Sirt2, Bckdhb, Ccnd1, Snap23, Khnyn, Tns3, Klhl21, Npc1, Prss23, Lamtor2, Gch1, Retreg2, Tpm2, Abcg8, Rdx, Mnd1, Pts, Mib2, Sesn3, Man2b1, Cyp4v3, Gnmt,
Fech, Hsd11b1, Fads1, Sucla2, Mospd2, Hectd3, Cd300lg, Tbc1d13, Adamts13, Ndufs1, Brd7, Sp5, Abhd14a, Dhrs1, Ttll10, Skp1, Scap, Cmtm8, Abtb3, Fktn, Atosa, Akr1d1, Maml2, Rdm1, Pter,
Mapk15, Slc22a7, Vsig4, Fam171b, Ass1, Bcr, Fn3krp, Hp1bp3, Ppp1r37, Angptl6, Retreg3, Marf1, Slc9a9, Mtarc2, Josd2, Abhd15, Mgme1, Tlcd1, Auh, Sytl2, Erich5, Aldh8a1, Pygl, Ddrgk1, Gpt,
Fgd4, Fbxl13, Reln, Gcsh, Neurl2, Chrne, Acad10, Ptprb, Plekhf1, Naalad2, Osbpl2, Esrrb, Nudt9, Slc27a5, Gfra2, Aspa, Ca5a, Sdhb, Nefh, Kyat3, Kcnab2, Itm2b, Naprt, Afmid, Mccc1,
Tars3, Cyc1, Gpc1, Sucnr1, Suclg1, Clec4g, Traf4, Sord, Cutc, Pdk2, Selenop, Hcfc1r1, Krt23, Svip, Txnrd2, Acot7, Ndufa9, Ghrl, Fdx1, Pex6, Sdf2, Cdkn1c, Ca8, Ube2r2, Glo1,
Crebl2, Galm, Nectin3, Proc, Xylb, Rnase6, Gchfr, Pm20d1, Rnf186, Ephb1, Rnf128, Kctd2, Slc16a11, Uchl5, Ccdc85c, Phlpp1, Dmgdh, Abcc6, Gnpat, Tmprss6, Sh2d4a, Pink1, Fnip2, Mrpl14, Armc9,
P3h2, Zkscan4, Lipc, Ptgds, C2cd2, Dut, Arhgef40, Hnmt, Cmtm6, Zfp706, Srd5a2, Pcsk7, Igsf10, Dct, Bche, Casp9, Cgnl1, Lect2, Stard8, Man1b1, Ddo, Nxpe2, Tsga10, Repin1, Dynlt3,
Prr36, Grk4, Otc, Cs, Gpx5, Fkbp9, Cdc14b, Plek2, Mansc4, Notum, Cox7c, Tnxb, Npas3, Rmnd1, Haus4, Rtn4r, Acy1, Tcf21, Adgra3, Gm2a, Snx27, Syngr1, Fmo1, Pih1d1, Csk,
Xpc, Ltbp4, Gba2, Arsb, Pex7, Akr7a5, Atp5f1a, Xkr8, Asgr2, Ptdss1, Adck1, Azgp1, Ccdc3, Spef1, Sdr9c7, Nrxn1, Ecsit, Acy3, Prkag2, Hgd, Pole, Mlxipl, Efemp1, Stradb, Gatd3a,
Prom2, Dusp22, Cps1, Dkc1, SLC35E2B, Ptgr3, Uroc1, Vapb, CYP2F1, Svil, Osgep, Ccnd2, Gtf3a, Ndufaf1, Setd3, Cib2, Rgn, Ldlr, Ntrk2, Serpina6, Col16a1, Surf1, Cryl1, Dnah5, Qdpr,
Slc1a2, P2ry1, Dhtkd1, Acsm5, Prxl2b, Fam117a, Chp2, Slc29a1, Mettl26, Pcsk6, P2ry4, Ids, Apeh, Aacs, Zfyve1, N4bp2l1, St6galnac6, Polg, Mgst3, Tlcd2, Arhgap42, Ruvbl1, Madd, Nqo2, Pcca,
Zfp385b, Sgms2, Mcee, Foxo6, Sult1a1, Klkb1, Atp8a1, Cog5, Tmem8b, Aco1, Bmp7, Iah1, Ppm1b, Sardh, Syt3, Gpld1, Cd79b, Umad1, Dspp, Fam151b, Gart, Cbx1, Polr2m, Septin4, Aifm3,
Il15, Lamc1, Agfg2, Lrrc3, Hebp1, Pla2g2c, Hdac11, Ntm, Jade1, Lpcat3, Mettl17, Exd2, Grhl2, Spag4, D2hgdh, Cyp1a1, Zcchc24, Slc27a1, Oaz1, Serpinc1, Ndufb10, Sgpp2, Pon1, Dpys, Tppp,
Adss1, Acad9, Ocln, Fn3k, Npepl1, Sorbs3, Ntn1, Agxt, Lama1, Sec22c, Nfic, Fzd8, Ugt3a1, Dnph1, Pcbd1, Mamdc2, Prr18, Slc25a37, Habp4, Arfgap2, Prdx5, Comt, Hsd3b7, Akt2, Mme,
Chchd3, Dcxr, Tagln, Nkd1, Marchf8, Ca2, Ncmap, Fabp1, Rac3, Awat2, Sfxn5, Clmn, Cnp, Slc39a8, Olfm1, Rab24, Vamp5, Mmut, Mafg, Oxld1, Mkln1, Maob, Lin7a, Myo1e, Col14a1,
Suox, Ptprd, Myl7, Fmo3, Pip4k2b, Cd300lb, Ddah1, Cd19, Tst, Lrfn4, Fxyd1, Hipk2, Tmed1, Robo2, Khdrbs3, Snx21, Hook3, Clcn2, Suclg2, Tbc1d30, Abca2, Kcnj9, Pgm2l1, Papss2, Prxl2a,
REN, Slc25a10, Eif4b, Ctsh, Mthfs, Fam114a2, Ggcx, Sun3, Tgfbrap1, Plk5, Ilrun, Macrod1, Cisd1, Igfals, Gnao1, Btbd6, Naxe, St3gal6, Tango2, Sirt3, Snorc, Sned1, Commd6, Aamdc, Ecm1,
Sco1, Emc9, Dis3l, Tent5c, Mipep, Ube2h, Rara, Nfib, Slc38a3, Pkp4, Colec11, Slc16a7, Pfkm, Klf12, Prodh, Crip1, Frem2, Chadl, Tpgs2, Upp2, Lonp1, Scn10a, Cep70, Pcmtd1, Lhpp,
Rab10, Plxna4, Kcnk10, Mmp15, Pdxk, Gfm2, Il1rap, Pard3, Kcnn1, Gstk1, Ppargc1b, Ppp5c, Hexa, Ing4, Tspan18, Agmo, Pcyt2, Uqcc6, Sipa1l3, Sh3tc2, Hpd, Insyn1, Crhr2, Arhgef37, Pcdh1,
Ngef, Rab3il1, Slc25a26, Rab5b, Colec10, Acss3, Lztr1, Sdhd, Wdr91, Lamp2, Atp2a3, Kdsr, Tmem131l, Rarres2, Proser3, Dlg1, Sdha, Atp5me, Lama4, Ankrd33b, Hykk, Tmem201, Shmt2, Fgfr1op2, Mia3,
Fam174c, Idh3b, Rnpepl1, Aspscr1, Fbln5, Rtn4ip1, Rpl3, Rnaseh2c, Elac1, Atp5f1c, Thbs2, Gabarapl1, Adcy4, Zfyve21, Fxyd2, Pigg, Nadk, Lap3, Dapk2, Pth1r, Lrrc17, Rassf8, Cyb5r3, Tmeff1, Eci1,
Izumo4, Srd5a1, H2az2, Ehd3, Ca3, Klhl22, Shisa8, F7, Sh3bp5l, Hadh, Tnfrsf19, Cd99l2, Tmem63b, Spc24, Snca, Man1a, Kank2, Glrx2, Atp5f1b, Amer1, Coa5, Apom, Mgat1, Xcr1, Map2k3,
Limd1, Zcwpw1, Ptms, Inmt, Septin6, Rbm47, Pon3, Map3k5, Tmem260, Ephb6, Etfa, Slc29a3, Apoe, Slc10a1, Gsto1, Txndc16, Cc2d2a, Sirt7, Aspdh, Gamt, Cyb5rl, Slc67a1, Spata3, Col6a3, Kank1,
Mpdz, Pax5, Prkcz, Ndufv3, Cngb1, Cryz, Cd5l, Egflam, Cyb5a, Pcolce2, Apoa2, Lactb, Amdhd1, Synm, Ndfip1, Abhd14b, Tspan2, Adi1, Wee1, Ulk2, Dpp4, Nipsnap1, Wdtc1, Cldn5, Pm20d2,
Mogs, Cds2, Adamtsl1, Nthl1, Tmem184b, Myh7b, Gabrb3, Map3k21, Spata22, Lipa, Stat5a, Vps9d1, Atg10, Dhrs3, Tcea3, Abcd2, Gprc5c, Wdr81, Cebpe, Cyp27a1, Lrrc45, Trem2, Tmem273, Cdca7l, Ache,
Umps, Rufy3, Gpr12, Fancb, Tmem220, Msmp, Aldh1b1, Pdgfd, Mturn, Gck, Fkbp4, Prelp, Creg1, Habp2, Flt3l, Gclm, Siae, Acadsb, Hemk1, Mafb, Slc25a23, Arl6ip1, F8, Sms, Mccc2,
Hoxb5, Eif4ebp2, Ngfr, Nr6a1, Clcn4, Lrat, Cyp7a1, Tgfbi, Syne3, Apoc1, Pebp1, Slc17a4, Rbp4, Fah, Mtg2, Acot13, Faah, Slc16a2, Deptor, Lrp3, Col17a1, Tm2d2, Tspan15, Mmaa, Efcc1,
Plxdc1

Down-regulated or lower (755):
Abca13, Abca7, Abcd4, Acd, Ackr3, Acod1, Acp3, Acsl4, Acvr1b, Adamts18, Adamts4, Adamts1, Adm2, Adora2b, Aen, Afdn, Agap1, Agfg1, Akap12, Aldoa, Alg12, Alkbh6, Alpk1, Anapc10, Ankib1,
Ankrd2, Ankrd39, Ano10, Ap2a1, Ap3s1, Apcs, Appl1, Arf4, Arfgap3, Arfip1, Arg2, Arhgap1, Arhgdia, Arid3a, Arl16, Arl2bp, Arsg, Asb14, Asb17, Asb5, Asprv1, Atf4, Atg13, Atg16l2, Atg9b,
Atp6v0a1, Atp6v0c, B3galt1, B9d1, Barx2, Bbs12, Bbs4, Bcap29, Bckdk, Bcl6b, Bco1, Bet1l, Bloc1s3, Bmi1, Bmper, Bop1, Borcs7, Brix1, Bst1, Bysl, Ca4, Calb2, Calu, Camk2d, Capza1,
Capza2, Cpb2, Caskin2, Casz1, Cblb, Ccdc120, Ccdc122, Ccdc125, Ccdc134, Ccdc14, Ccdc149, Ccdc184, Ccdc59, Ccdc86, Ccdc9b, Ccl2, Ccl5, Ccng1, Ccni, Cd28, Cd2ap, Cd300lf, Cd33, Cd63, Cd93,
Cdc42se2, Cdh3, Cdkn1a, Cebpb, Cebpd, Celsr3, Cenpt, Cep76, Cers3, Cfap69, Ch25h, Chi3l1, Chpf2, Chrna9, Cidec, Cirbp, Cks1b, Clcf1, Cldn19, Clec4d, Clint1, Clptm1l, Cnot9, Cntnap1, Cog3,
Col4a1, Copg1, Cox7a2l, Cpne8, Creb3l1, Creld2, Crispld2, Crybb3, Csgalnact2, Csnk1a1, Cstpp1, Ctbs, Ctps1, Ctsl, Cul9, Cxcr2, Cyb561, Dapk3, Dbn1, Dbndd2, Dcaf15, Dcakd, Ddi2, Ddit3, Ddit4,
Ddx28, Ddx39a, Ddx39b, Ddx49, Ddx56, Desi2, Dlx1, Dmac2l, Dmxl2, Dnah17, Dnajb5, Dnajb9, Dnajc10, Dnajc12, Dnajc18, Dok3, Dpep2, Dpep3, Dph3, Dpm2, Dppa2, Dpy19l1, Dstn, Dtwd1, Duoxa2,
Dxo, DYNLT2, Eef2kmt, Efna3, Eif2ak3, Eif2b1, Eif2b3, Eif3f, Eif3m, Eif4e, Eif4g3, Eif6, Ell, Eme2, Enc1, Eno4, Entpd7, Eogt, Epn2, Ercc3, Ero1a, Etfbkmt, Eva1c, Eya3, Faap20,
Fabp12, Fabp4, Fam187b, Fam222a, Fam98a, Farsa, Fastk, Fbxw5, Fcamr, Fcf1, Fga, Fgb, Fgg, Fhl3, Fibp, Ficd, Fkbp1a, Fkbp5, Flad1, Flot1, Flot2, Fndc3b, Fosl2, Foxd4, Foxp4,
Fpr2, Fry, Frzb, Ftsj3, Fxyd5, Gabrb1, Gadd45g, Gas2l1, Gata6, Gatad2a, Gba1, Gca, Gdap1l1, Gde1, Get4, Gfpt1, Gfpt2, Ginm1, Gipc1, Gja1, Gla, Glyatl3, Glyr1, Gmppa, Gmppb,
Gnat1, Gnl2, Gnpda2, Golph3l, Golt1b, Gorasp2, Gosr2, Got1l1, Gpatch4, Gpnmb, Gpr31, Gprc5a, Gprc5b, Gpx3, Grid2, Grina, Grn, Gtf2a2, Hacd3, Hars1, Hdc, Hesx1, Hexim1, Hif1a, Hmgn2,
Hmox1, Hnrnpa1, Hnrnpl, Hook1, Hp, Hprt1, Hpx, Hspa13, Hspb7, Htr2a, Htr3b, Hunk, Hyou1, Ibtk, Icam1, Ifrd1, Ift57, Igsf9, Il10, Il1r1, Il1r2, Il36g, Inava, Inhbb, Insc,
Iqck, Irak3, Itga2, Itga5, Itga7, Itgam, Itih4, Itpa, Itprip, Jph3, Katnb1, Kcnj8, Kcnt2, Kctd17, Kctd18, Kdelr2, Kdf1, Kdm4a, KIAA1143, Kif5b, Klf2, Klhdc10, Klhl2, Kras, Kri1,
Ktn1, Lama5, Lcat, Lcn2, Ldha, Lin28a, Litaf, Lman1l, Lmna, Lmo4, Loxl1, Lpar1, Lpin3, Lrg1, Lrrc41, Lrrc59, Lrrc70, Lsg1, Ltb4r1, Ltf, Ltv1, Lurap1l, Lyve1, Macroh2a2, Mad2l2,
Madcam1, Mak16, Manf, Map1lc3b, Map2k4, Map4k4, Mapk7, Mapre1, Marchf9, Marveld3, Mat1a, Mcemp1, Mcts2, Mdm2, Med19, Med24, Mettl1, Mgarp, Mgat5, Miga1, Miox, Mllt1, Mmadhc, Mmp14, Mmp25,
Mmp28, Mmp8, Pfn2, Mphosph6, Mrap, Mrpl54, Mrps18b, Mrtfa, Msrb3, Mtdh, Mtnr1b, Mvp, Mybbp1a, Mybl1, Myd88, Myo16, Myo5a, Myo7b, Nap1l1, Ncstn, Nek6, Nelfa, Nelfe, Nemf, Nfkbia,
Ngdn, Nipa2, Nkx3-1, Nlrp12, Nme7, Nnmt, Nob1, Nol11, Nol12, Nol6, Nolc1, Nop58, Nos1ap, Nos3, Nova1, Npffr1, Nphp1, Nprl3, Npy, Nrbp2, Nrg4, Nrip3, Nubp1, Nudt5, Nus1,
Nxph4, Ocstamp, Ofd1, Olfm4, Or10j5, Orm1, Osbp, Osmr, P3h1, Pa2g4, Pabir1, Pak2, Pakap, Parp3, Pars2, Pawr, Pbxip1, Pcgf2, Pcsk5, Pde10a, Pde6a, Pdk4, Pdss1, Pdzrn3, Pes1,
Pex3, Pfdn4, Pigf, Pglyrp1, Pgm1, Pgm3, Pgs1, Phf5a, Phf6, Phkg2, Phlda3, Pigs, Pik3c2a, Pkm, Plaa, Plaur, Plcl1, Plekhg2, Plekhg4, Plin2, Plpp5, Pno1, Poglut2, Pole3, Pole4,
Polr1e, Ppp1r12c, Ppp1r2, Ppp1r21, Ppp2r1a, Ppp2r5c, Prcp, Prdm11, Preb, Prmt1, Prmt6, Prmt9, Prok2, Prpf31, Prpf38a, Prpf40a, Prss16, Cap1, Psmb3, Psmc4, Psmd8, Psme3ip1, Pspc1, Ptpn1, Ptrh1,
Pym1, Qsox1, Qsox2, Rab31, Rab34, Rab44, Rab7, Rac1, Raph1, Rars1, Rasd1, Rasgrf1, Rasip1, Raver1, Rbm3, Rbpms, Rcan2, Rce1, Relt, Rgcc, Rhbdd2, Rhbdf2, Ric8a, Rims2, Rint1,
Riok3, Rnase12, Rnf121, Rnf149, Rnf185, Rnps1, Rom1, Ror1, Rorb, Rpl12, Rpl17, Rpl27a, Rps20, Rps6kl1, Rps8, Rpusd3, Rras, Rrp12, Rrp15, Rundc3a, S100a11, S100a8, S100a9, Sack1a, Sack1c,
Sack1e, Sbno2, Scamp5, Scara5, Scn8a, Scrg1, Scyl2, Sdcbp2, Sdsl, Sebox, Sec13, Sec22b, Sec23b, Sec24d, Selenos, Selp, Sema3a, Sema4c, Sema6b, Septin11, Serinc1, Serinc3, Sf3b3, Sf3b4, Sftpd,
Sfxn3, Sharpin, Shkbp1, Sirt6, Slamf9, Slc10a2, Slc12a4, Slc13a5, Slc25a12, Slc30a5, Slc30a7, Slc35b1, Slc35b3, Slc36a2, Slc36a4, Slc39a7, Slc41a2, Slc41a3, Slc52a2, Slpi, Slx4, Snrpf, Snx10, Sod2, Spats2,
Spcs2, Specc1, Spo11, Spsb3, Srgn, Srp19, Srp68, Srprb, Srsf3, Ssu72, St7, Stard6, Stc1, Stimate, Sting1, Stx18, Stxbp2, Sugp1, Surf4, Susd6, Sybu, Synpo, Syt12, Tab2, Tacc2,
Taf1c, Taf2, Tanc2, Tank, Tapt1, Tbata, Tbl2, Tceal5, Tcerg1, Tecpr2, Tenm1, Tex38, Tfg, Tg, Tgm2, Thbd, Thyn1, Timm17a, Timp1, Timp4, Tinagl1, Tipin, Tlnrd1, Tmc7, Tmed10,
Tmed4, Tmed5, Tmed7, Tmed9, Tmem120a, Tmem125, Tmem128, Tmem138, Tmem154, Tmem161b, Tmem167, Tmem181a, Tmem214, Tmem248, Tmem39a, Tmem40, Tmem41a, Tmem43, Tmem62, Tmem82, Tmem87b, Tmigd1, Tmprss2, Tmx4, Tnfaip3,
Tnfrsf12a, Tnfrsf1a, Tnfrsf8, Tnip1, Tnn, Toe1, Tomm20, Tpcn2, Tpd52, Tpm1, Tpm4, Tppp3, Traf1, Traf3, Traf3ip2, Tram2, Trem1, Trmt6, Trmt61a, Trub2, Tsen54, Tspo, Tsr3, Tssc4, Ttc1,
Ttc12, Ttc16, Ttll11, Ttpal, Tubb4b, Txndc11, Uba2, Ube2g2, Ubxn8, Uchl1, Ufd1, Ufl1, Ufm1, Upp1, Uso1, Usp35, Uxt, Vamp5, Vapa, Vasp, Vcan, Vgf, Vma22, Vmp1, Vps37c,
Vps37d, Vta1, Vtn, Vxn, Wdhd1, Wdr74, Wfs1, Wsb1, Wtap, Xpnpep1, Xrcc4, Xtbd1, Yipf5, Yrdc, Zdhhc12, Zdhhc3, Zfp512b, Zfp513, Zfp593, Zfp639, Zfp641, Zfp687, Zfp746, Zmat3, Zmpste24,
ZNF25, ZNF777, Znrd2, Znrf1, Zwint

Gene set: GSE220520 1 V 7 ETHANOL MOUSE
Study: GSE220520
